CP-91149
Homo sapiens, Harmonizome dataset LINCS L1000 CMAP Chemical Perturbation Consensus Signatures

Set type: small molecule perturbation
Association: gene-small molecule associations by differential expression of gene following small molecule perturbation
Measurement: gene expression by L1000 assay

Increased expression (2):
- IKZF1 (IKAROS family zinc finger 1)
- CD40 (CD40 molecule)

Decreased expression (2):
RBM34, CCDC144A
